CPC006 JHUEM2 6H-arachidonyl trifluoro-methyl ketone-80.0
Homo sapiens, Enrichr library LINCS L1000 Chem Pert

Set type: genes differentially expressed after treatment with a drug or compound
Resource: https://clue.io/

Up-regulated or higher (101):
- KAZALD1 (Kazal type serine peptidase inhibitor domain 1)
- DUSP5 (dual specificity phosphatase 5)
- RBM6 (RNA binding motif protein 6)
- ADAM10 (ADAM metallopeptidase domain 10)
- BBX (BBX high mobility group box domain containing)
- CPN1 (carboxypeptidase N subunit 1)
- NR3C1 (nuclear receptor subfamily 3 group C member 1)
- HLF (HLF transcription factor, PAR bZIP family member)
- HUS1 (HUS1 checkpoint clamp component)
- CPN2 (carboxypeptidase N subunit 2)
- APLP1 (amyloid beta precursor like protein 1)
- CLU (clusterin)
- HNF4G (hepatocyte nuclear factor 4 gamma)
- CCDC144A (coiled-coil domain containing 144A)
- MELK (maternal embryonic leucine zipper kinase)
- STX1A (syntaxin 1A)
- RETREG2 (reticulophagy regulator family member 2)
- GOSR1 (golgi SNAP receptor complex member 1)
- DHRS12 (dehydrogenase/reductase 12)
- KCNA2 (potassium voltage-gated channel subfamily A member 2)
- ISOC1 (isochorismatase domain containing 1)
- CENPS (centromere protein S)
- ANAPC5 (anaphase promoting complex subunit 5)
- ATP13A1 (ATPase 13A1)
- NPM3 (nucleophosmin/nucleoplasmin 3)
- TCP10L3 (t-complex 10 like 3 (pseudogene))
- BAP1 (BRCA1 associated deubiquitinase 1)
- CFH (complement factor H)
- ARHGAP35 (Rho GTPase activating protein 35)
- PHGDH (phosphoglycerate dehydrogenase)
- MIA2 (MIA SH3 domain ER export factor 2)
- DPT (dermatopontin)
- CCL25 (C-C motif chemokine ligand 25)
- CD44 (CD44 molecule (IN blood group))
- FBXL12 (F-box and leucine rich repeat protein 12)
- AURKA (aurora kinase A)
- EN1 (engrailed homeobox 1)
- PNMA2 (PNMA family member 2)
- ASPH (aspartate beta-hydroxylase)
- APLNR (apelin receptor)
- ATG13 (autophagy related 13)
- ADH5 (alcohol dehydrogenase 5 (class III), chi polypeptide)
- HEMK1 (HemK methyltransferase 1, mitochondrial release factors N(5)-glutamine)
- HSP90B1 (heat shock protein 90 beta family member 1)
- ELAC2 (elaC ribonuclease Z 2)
- FUBP1 (far upstream element binding protein 1)
- GPR22 (G protein-coupled receptor 22)
- GAR1 (GAR1 ribonucleoprotein)
- THRA (thyroid hormone receptor alpha)
- CD40 (CD40 molecule)
- PKP3 (plakophilin 3)
- H2BC8 (H2B clustered histone 8)
- COPS8 (COP9 signalosome subunit 8)
- C5 (complement C5)
- FOSL2 (FOS like 2, AP-1 transcription factor subunit)
- NPM1 (nucleophosmin 1)
- HNRNPH2 (heterogeneous nuclear ribonucleoprotein H2)
- ITGB3 (integrin subunit beta 3)
- KPNA6 (karyopherin subunit alpha 6)
- AMZ2 (archaelysin family metallopeptidase 2)
- FAM149B1 (family with sequence similarity 149 member B1)
- UTP25 (UTP25 small subunit processome component)
- XYLB (xylulokinase)
- HLTF (helicase like transcription factor)
- HOMER2 (homer scaffold protein 2)
- TRIM13 (tripartite motif containing 13)
- GREM2 (gremlin 2, DAN family BMP antagonist)
- PTK2B (protein tyrosine kinase 2 beta)
- DICER1 (dicer 1, ribonuclease III)
- IL17RC (interleukin 17 receptor C)
- ADA (adenosine deaminase)
- CMAS (cytidine monophosphate N-acetylneuraminic acid synthetase)
- CYP2J2 (cytochrome P450 family 2 subfamily J member 2)
- KDM4C (lysine demethylase 4C)
- HSPH1 (heat shock protein family H (Hsp110) member 1)
- ZNF586 (zinc finger protein 586)
- APEH (acylaminoacyl-peptide hydrolase)
- TADA3 (transcriptional adaptor 3)
- CORO1A (coronin 1A)
- RAD50 (RAD50 double strand break repair protein)
- IDH2 (isocitrate dehydrogenase (NADP(+)) 2)
- AK2 (adenylate kinase 2)
- PRRC2C (proline rich coiled-coil 2C)
- INVS (inversin)
- LAP3 (leucine aminopeptidase 3)
- MYBL2 (MYB proto-oncogene like 2)
- COPZ2 (coat protein complex I subunit zeta 2)
- GAPVD1 (GTPase activating protein and VPS9 domains 1)
- HDGFL3 (HDGF like 3)
- ODR4 (odr-4 GPCR localization factor homolog)
- CCNA2 (cyclin A2)
- MAPKAPK2 (MAPK activated protein kinase 2)
- ASRGL1 (asparaginase and isoaspartyl peptidase 1)
- DCHS2 (dachsous cadherin-related 2)
- AMDHD2 (amidohydrolase domain containing 2)
- RNF34 (ring finger protein 34)
- TAF1A (TATA-box binding protein associated factor, RNA polymerase I subunit A)
- CSF3R (colony stimulating factor 3 receptor)
- CEP68 (centrosomal protein 68)
- ADCY2 (adenylate cyclase 2)
- AAK1 (AP2 associated kinase 1)

Down-regulated or lower (29):
ADCY9 ADK AP3D1 APRT ARL6IP4 AUP1 CELA2B CEP135 CNOT4 CTDSP2 CTTN DCAF8 EGFR EIF3M EPHB2 HBB HNRNPA3 HTT JUN LILRB3 NPRL3 NRP1 NRSN2 NRTN PRR16
RAB11FIP2 ST8SIA3 STAT5B WASHC3
